Organism: Homo sapiens
Source: ChEA3 benchmark signatures
Content: genes that go down after a single transcription factor is knocked out, knocked down or overexpressed (GEO study)

Genes (148):
ACER3 ACO1 ADAM1A AFAP1L2 AGR3 ALDH1A3 ANXA3 ARHGEF6 ASZ1 BEND6 BRI3BP CAMKMT CCDC112 CCDC138 CD302 CDCA3 CENPK CFHR4 CHAC2 CLGN CLSTN2 CMTM4 CNN2 CSPG5 CTNNAL1
DANCR DCLK1 DEPDC1 DHFR DLEU1 DLG1-AS1 DMC1 DPY19L2P2 DTD2 DYNC1I2 EGLN3 EP300-AS1 ERFE ETNPPL EYA2 FAM13C FAM171A1 FAM216A FANCB FBXO15 FGFBP2 FKTN GASK1A GFRA1 GJB2
GPAM GUSBP5 GXYLT2 HEY1 HMGCS2 HMMR-AS1 HPGD IKBIP KATNAL1 KIF14 KIF23 KLHDC8B KNSTRN KRT13 KRTAP4-1 LINC01465 LRP4 LYRM7 MAP9 MIR4453HG MT-CO3 MTARC1 MTARC2 MYRIP NAP1L3
NCOA1 NID2 NKAIN1 OLFML2A OSTM1 PA2G4P4 PAIP2B PCDHB10 PCDHB4 PCDHB6 PCOLCE2 PCP4L1 PCYOX1 PDCD4 PDE3B PIMREG PKIA POPDC3 POU3F2 POU6F2-AS2 PPIP5K2 PPP1R14C PRKAG2-AS1 PRORP PTGR2
PTPRG-AS1 RBM24 RBP7 REEP1 RHOBTB1 RUMY4 SACS SEC62 SH3BGRL2 SLC16A1 SLC25A15 SLC25A19 SLC25A21 SLC25A23 SLC26A2 SLC35B4 SLC39A10 SLC47A1 SLC5A12 SMKR1 SOWAHA SRD5A3 SSB SSX2IP STK31
STK39 SYNC TIPE1 TMEM117 TMEM170B TMEM256 TMOD2 TPST2 TRIL TRIM24 TRMT10A TTC7B UBE2V2 UBXN8 UMODL1 VASP WDR35 WDR76 ZFP69B ZNF485 ZNF566 ZNF570 ZNF850

Experiment: NCOA1 KO HUMAN GSE28645 CREEDSID GENE 1244 DOWN
